Organism: Homo sapiens
Source: Harmonizome dataset CMAP Signatures of Differentially Expressed Genes for Small Molecules
Set type: small molecule perturbation
Association: gene-small molecule associations by differential expression of gene following small molecule perturbation
Measurement: gene expression by microarray

Increased expression (96):
ZNF304, TNFRSF9, MTHFR, DEDD, MFAP5, PER2, MBNL2, ZFHX3, SCUBE3, TSC22D2, SND1-IT1, PITX1, ZYX, TRIM29, DAPP1, HAS1, CCL24, PSG4, GCNT4, CD79B, RIMS2, XRCC4, FOXE1, BTBD7, SSTR5,
IRS2, DGCR5, MCTP1, SPN, RAD54L2, FRMPD1, COL13A1, NPR3, ATXN2L, HOXA2, PLEKHB1, SPON1, KCNS1, STX1A, EMC3, ZMYM6, KIF21B, GAL, ALDH3A1, CRABP1, NF1, LRRFIP1, SV2A, IFNA14, PTGER3,
CLEC11A, SYT13, GAST, CXXC1, GSTP1, CYP2A6, LZTS3, SH3BP1, SPRR1B, MTA1, ABO, FRS3, IGHM, AIPL1, MOBP, STK24, FUT6, PIGR, SPRY4, LAMA4, LRCH4, IPCEF1, PEG10, AAK1, ARID4B,
PITPNM1, BCL11A, NBR2, STK38, KAT8, HOXA4, ANKRD55, SH3GL3, ARHGEF11, KMT5A, IFI6, COX6A2, S100A8, PRKCH, CAVIN1, HLA-J, CFHR2, ST6GAL1, NUP214, STX7, KIR2DL1

Decreased expression (99):
AAAS, ABT1, ADGRA3, AHDC1, AKR1C3, AR, ARHGEF5, B3GNT2, BBC3, BIRC7, C1orf35, CAMTA1, CBX4, CCNL2, CDK9, CHEK2, CHKB, CHMP7, CHST8, CLDN15, CLEC4E, CLUHP3, CTC1, DDX43, DGCR11,
DGKE, DHRS3, DMXL1, DNM1, DUSP2, DYNC2H1, EEF1AKMT3, EFNA3, EYA2, FBXL15, GARRE1, GNB1L, GSTCD, GTF2A1, GTPBP2, H2AC14, H2AJ, HIRA, HMOX1, HSD17B11, HYAL2, INF2, ITGA10, KIFAP3, LCP1,
LMNB2, LRP5, MANBA, MBTPS2, METTL25B, MINDY1, MKLN1, MNX1, MOSPD3, MTCL1, MUL1, MYBBP1A, NAGPA, NDE1, NHEJ1, NUDT6, ONECUT2, PAQR3, PCNX4, PGS1, PLEKHO1, POMGNT1, PPIP5K1, PROS1, RIN2,
RLN2, SCD5, SCN1B, SCUBE2, SLC12A5, SLC12A9, SLC16A10, SLC17A5, SLC27A5, SLC2A6, SLC38A12, SLC3A1, SMYD5, SPIDR, TCTA, TPST2, TSSC4, TUBG2, WDR7, ZBED1, ZNF205, ZNF254, ZNF552, ZNF665

Gene set: adipiodone-5510
